MAP3K3
Homo sapiens, Harmonizome dataset LINCS L1000 CMAP CRISPR Knockout Consensus Signatures

mitogen-activated protein kinase kinase kinase 3. This gene product is a 626-amino acid polypeptide that is 96.5% identical to mouse Mekk3. Its catalytic domain is closely related to those of several other kinases, including mouse Mekk2, tobacco NPK, and yeast Ste11. Northern blot analysis revealed a 4.6-kb transcript that appears to be ubiquitously expressed. This protein directly regulates the stress-activated protein kinase (SAPK) and extracellular signal-regulated protein kinase (ERK) pathways by activating SEK and MEK1/2 respectively; it does not regulate the p38 pathway. In cotransfection assays, it enhanced transcription from a nuclear factor kappa-B (NFKB)-dependent reporter gene, consistent with a role in the SAPK pathway. Alternatively spliced transcript variants encoding distinct isoforms have been observed. [provided by RefSeq, Jul 2008] (NCBI Entrez Gene Database, 4215)

Link: https://ncbi.nlm.nih.gov/gene/4215
Set type: gene perturbation
Association: gene-gene associations by differential expression of gene A following perturbation of gene B
Measurement: gene expression by L1000 assay

Increased expression (250):
HOPX, SLPI, FABP7, AQP3, S100A7, EMX2, BBOX1, NEBL, COPS7A, KLK6, HPGD, S100A8, MEF2C, DOK5, NPR3, TACSTD2, FOXG1, AQP4, MSLN, MOXD1, BAALC, CYB5A, ENC1, RLIG1, KRT7,
PUF60, SCGB1A1, BHLHE41, ANOS1, BIRC5, S100A2, PRMT1, MLF1, EFNB2, DLGAP5, PLK1, TXNDC9, FASN, CDC42, KLK10, NR2F1, FAM107A, POLE2, S100A9, DMAC2L, SIVA1, LAMP5, RPP40, ITM2C, NRN1,
KRT10, KRT13, PITX3, SPRR1B, KLK5, DDX10, RGS4, TMEM100, SLC1A1, PODXL, SPON1, CD59, ITGAE, HPF1, MEIS2, CXADR, KLK8, AK4, FOLR1, GLO1, CHI3L1, GYPC, TIPRL, DHFR, CLDN10,
GFAP, SDHAF3, SIRT5, LTF, PRDX4, LAMP3, CSRP3, SCEL, MAL, TIMM8B, KRT6A, TPM4, PMP2, PIN1, ALDH5A1, IMPA2, KLK7, RPS5, ANGPT1, SFTPD, KIF20A, SCRG1, MAGT1, CLIC5, CCDC85B,
LDB2, LIMCH1, SPINK5, GSTA4, NT5DC2, BCHE, MSMO1, COG7, TYRP1, GTPBP8, KRT5, FOXC1, PIP5K1B, PRKD3, SDC1, PRPS1, MNAT1, TMEM45A, STEAP1, CDKN3, TRMT2B, GJA1, KLK11, DHRS3, SPARC,
CCNA2, ASF1B, NDUFA9, PI3, LSM2, GUCY1B1, TMEM47, MUC16, FCN3, P4HA1, SPA17, ISOC2, BPHL, SOSTDC1, LZTFL1, SKIC8, TMEM168, AMD1, UGCG, TRIM29, NNMT, SLC15A2, PTTG1, PTPN13, NDRG2,
UNG, PRKD1, GSTO1, PPA2, HMMR, FAM162A, ID4, TMEM14B, BCAT1, SPRY4, ASH2L, PCCB, TMEM160, TSPAN12, TSPAN13, FJX1, COMMD8, PRUNE2, POLR2L, TSPAN6, DCUN1D4, LSM4, CDH6, SERPINB3, ZNF204P,
LY6D, RIPK4, KHDRBS3, ANXA10, COX16, SLC34A2, PNMA2, HSDL2, CYCS, RDX, PTPRZ1, CRYM, LMO3, PPFIBP1, EPYC, ZNF226, EAF2, NDUFB7, PSMA6, VBP1, GINS1, BGN, FGFR3, SEC13, PXMP2,
NQO1, CRIP2, DAPK1, SELENOT, CETN2, NXT2, ITGB3BP, PTN, RPS9, KRT6B, CBR3, PSMD10, SUB1, NPIPB3, GRWD1, SFTPC, CD320, PTH2R, LYPLA1, NSL1, PROM1, CCK, SCNN1A, COX7B, SCNN1B,
HTRA1, S100B, RPIA, SEMA5A, TCF4, PEX2, AKR1A1, SAR1B, NPY, CD58, MMUT, CRIPT, FAR2, VRK3, NR1D2, CGRRF1, CALML5, MREG, VDAC1, NRGN, TBX2, PCK1, LIG1, GLTP, ID1

Decreased expression (249):
COL15A1 LEF1 CDKN1A CFB SERPINA1 TMEM176B G0S2 TFF1 LGALS3BP STC2 LSM5 APOB CFD TRIB3 BAG3 HSPA1A ARID4B AZGP1 MAGEA3 FGG STC1 EPB41L3 TYMP SPINK1 GBP2
CHAC1 RASA4 HMOX1 IL32 KRT18 TFF3 RTN2 EGR1 HSPA6 IFI27 FADS3 ACKR3 ABHD3 CTSA TNFRSF10B FGB DMXL2 BTG2 IRS1 ASNS MGLL PAK1 FGA REG1A DNAJC12
NEAT1 TRIM22 ATF3 TIPARP GAB2 CPB1 GADD45A DGKD NBPF10 COL5A2 MAP1LC3B MRPS30 NID1 ORM1 SLC30A1 PICALM SCGB2A2 MAF GOLM1 TTC39A TPBG SLC18A1 IRF9 TTR SCUBE2
IRS2 CARD10 ACSL1 MAP4K4 XIC NIT1 CTSL TGIF1 ALB SLC38A1 HECA CPD CHST15 LYZ H1-0 MX1 FGL2 SLC35D1 NOTCH2 AGT SULT1C2 VEGFC FNDC3A FYB1 COL14A1
ZEB2 SLC2A6 KHNYN GSN PNMA1 BTG1 ENAH IGF2R ROBO1 ABAT EIF5B PPFIA1 ZBTB18 PLAAT3 PFKFB3 P4HA2 GSTM3 IGFBP5 RTN4 ARHGEF40 CCL20 VTN APOH CHD7 MFSD1
S100A10 CUX1 HGD APOC3 SLC16A6 TOB2 OGT DUSP5 F13A1 AHSG TBX3 IER5 RGS5 TIMP1 DUSP1 MAGEA12 MMP2 MAN2A1 ADCY9 HTATIP2 IL6 DSG2 MARCHF6 CHN2 JARID2
NCOA3 LYST DDIT3 RHOB AREG MKNK2 MBNL2 C1S ACKR1 HIC2 USP6NL NACC2 KLF7 LRRC8D CXCL9 TPP1 BIK NAV2 GLUL SERPING1 ATP2A3 GOLGA8A FKBP4 RAP1GAP2 ZZEF1
ATXN7 SLC25A13 ZNF281 MTUS1 CXCL13 ADCY1 PLIN2 CXCL10 CYFIP2 SFRP1 ITK CTSZ AVL9 TBC1D9 USP47 CDV3 BEX3 MTF2 GBA1LP CEP170 PHLDA1 USP3 CXCL11 NPC1 AKAP17A
CPE STK26 GNA11 SLC20A1 PLA1A MKRN1 SMAD3 PTP4A1 KLF4 REC8 PPP2CB MCL1 SLC31A2 LSM8 PGGHG WDR45 RBM26 NCOA2 SUPV3L1 REG3A ANKRD10 ERBIN FBLN1 TLR4 PRRC2C
SPAG9 TMEM176A MID1IP1 FAM117A PNISR CLU TFPI2 BIRC3 TOB1 MMD VWF SERINC1 AGTR1 SOCS1 SPATA20 CDK17 RAB7A ADNP BASP1 CCL8 CITED2 DEPTOR CHGB CCNG2
